Markers Present In Pvalb Cpne5 GABAergic Neurons PMID26727548
Homo sapiens, Enrichr library HDSigDB Human 2021

Study: PMID:26727548
Set type: gene signatures collected for Huntington's disease research
Resource: https://www.hdinhd.org/

Genes (12):
- PDLIM3 (PDZ and LIM domain 3)
- THSD7A (thrombospondin type 1 domain containing 7A)
- CACNA2D3 (calcium voltage-gated channel auxiliary subunit alpha2delta 3)
- NT5E (5'-nucleotidase ecto)
- OLFM3 (olfactomedin 3)
- SNCA (synuclein alpha)
- NFIB (nuclear factor I B)
- KIT (KIT proto-oncogene, receptor tyrosine kinase)
- KRT12 (keratin 12)
- CDCA7 (cell division cycle associated 7)
- PCDH8 (protocadherin 8)
- CNTNAP5 (contactin associated protein family member 5)
